CRCGN010_HEPG2_24H:D04
Homo sapiens, Harmonizome dataset Carcinogenome Chemical Perturbation Carcinogenicity Signatures

hexylresorcinol 5.02 um perturbation at 24 h in HEPG2 (Carcinogenome)

Set type: small molecule perturbation
Association: gene-small molecule perturbation associations by differential expression of gene following small molecule perturbation
Measurement: gene expression by L1000 assay

Increased expression (24):
- ATP11B (ATPase phospholipid transporting 11B (putative))
- P4HTM (prolyl 4-hydroxylase, transmembrane)
- STIMATE (STIM activating enhancer)
- E2F2 (E2F transcription factor 2)
- PPARG (peroxisome proliferator activated receptor gamma)
- HERC6 (HECT and RLD domain containing E3 ubiquitin protein ligase family member 6)
- CARMIL1 (capping protein regulator and myosin 1 linker 1)
- NMU (neuromedin U)
- ABHD6 (abhydrolase domain containing 6, acylglycerol lipase)
- TBC1D10C (TBC1 domain family member 10C)
- NUDT9 (nudix hydrolase 9)
- MINDY1 (MINDY lysine 48 deubiquitinase 1)
- NOSIP (nitric oxide synthase interacting protein)
- POLG2 (DNA polymerase gamma 2, accessory subunit)
- STK10 (serine/threonine kinase 10)
- PKN1 (protein kinase N1)
- CYCS (cytochrome c, somatic)
- TCFL5 (transcription factor like 5)
- CRTAP (cartilage associated protein)
- DCUN1D4 (defective in cullin neddylation 1 domain containing 4)
- LPAR2 (lysophosphatidic acid receptor 2)
- HLA-DRA (major histocompatibility complex, class II, DR alpha)
- AMDHD2 (amidohydrolase domain containing 2)
- CBR3 (carbonyl reductase 3)

Decreased expression (14):
- VAT1 (vesicle amine transport 1)
- ZNF586 (zinc finger protein 586)
- UGDH (UDP-glucose 6-dehydrogenase)
- HERPUD1 (homocysteine inducible ER protein with ubiquitin like domain 1)
- DNAJA3 (DnaJ heat shock protein family (Hsp40) member A3)
- ITFG1 (integrin alpha FG-GAP repeat containing 1)
- PCNA (proliferating cell nuclear antigen)
- TLCD3A (TLC domain containing 3A)
- OXA1L (OXA1L mitochondrial inner membrane insertase)
- TOR1A (torsin family 1 member A)
- GNAS (GNAS complex locus)
- NRIP1 (nuclear receptor interacting protein 1)
- TM9SF3 (transmembrane 9 superfamily member 3)
- NGRN (neugrin, neurite outgrowth associated)
